Organism: Homo sapiens
Source: Enrichr library L1000 Kinase and GPCR Perturbations
Set type: genes differentially expressed after knockdown, knockout, mutation or overexpression of the named gene
Resource: https://clue.io/

Up-regulated or higher (300):
AAGAB, ABL1, ACHE, ACSBG1, ACSL4, ACSM1, ACTB, ADGRV1, AGAP2, ALDH1L1, ANAPC2, ARHGAP26, ARHGEF12, ARL3, ASIC2, ASIC3, ASIP, ASPSCR1, ASTN1, ATF5, ATP6V1D, ATXN3, ATXN7L1, AXIN1, B3GAT1,
BCO1, BICRA, BNIP1, BOLA1, C2orf42, CASP5, CBLB, CBY1, CCDC170, CCDC70, CCR1, CCT8, CD101, CD22, CDC7, CDH7, CENPC, CEP152, CEP43, CILK1, CMKLR2, COBLL1, COL14A1, COLQ, COPS2,
COPS3, COQ7, CREBBP, CSN1S1, CSRP2, CSRP3, CTBP2, DAZL, DNAJC13, DNM1, E2F5, EBF2, EEF1A1, EEF1G, EGLN2, EIF1, ELSPBP1, ENTREP3, EPB41L5, EPHX2, EPPIN, EPYC, ERC2, FAAH, FAM193A,
FASTKD2, FBLN2, FBXL5, FGF18, FGL1, FHIT, FIBP, FKBP4, FLJ20712, FLRT1, FN3K, FOXD3, FSCN2, FSHB, GABARAPL1, GAMT, GAPDHS, GCDH, GHITM, GID4, GIPR, GLOD4, GLP2R, GNG3, GPC1,
GPR173, GPR4, GPRIN2, GREB1, GREM2, GRIA3, GRTP1, GTF3C5, HABP4, HECTD4, HERC6, HGC6.3, HHIPL2, HINT1, HLA-DRB4, HOXD3, HPF1, HPS4, HPS6, HSPB1, HTR7P1, IBTK, IFT38, IGH, IK,
IL12RB1, IL16, INPPL1, IRGC, IZUMO4, KAT5, KCNC2, KIAA0087, KLHL12, LAMP1, LAT2, LBX1, LCMT1, LILRA5, LIPC, LMNB2, LMO2, LPO, LRRC23, LRRC3, LRRC36, LRRC42, LSR, MAEA, MAGEA8,
MAGEL2, MAP2K5, MAP3K3, MAP3K6, MAPK4, MARCHF5, MB, MCTS1, MEAK7, MERTK, MEX3D, MGAT4A, MIA2, MIPEP, MIR600HG, MLL4, MPDZ, MRPL46, MRPS14, MRPS18B, MYG1, MYH2, MYOT, NFKB2, NFKBIE,
NFRKB, NFYA, NKX2-5, NME5, NOL7, NOS1AP, NXF3, NXN, PAIP2B, PCDHA3, PCDHGA8, PEX26, PEX7, PIERCE1, PITPNA, PKD1P1, PLA2G6, PLPPR1, PLPPR2, POLL, POT1, PPID, PPP6R3, PRKACB, PRKCG,
PRKD1, PRKN, PRPS1, PSMB4, PSME2, PTEN, PTOV1, PUDP, PYGO1, QTRT1, RAD51, RALGPS1, RAPSN, RBCK1, RERE, RGS10, RGS14, RPL13, RPL21, RPL23A, RPL30, RPL31, RPL32, RPL37, RPL41,
RPL7, RPL7A, RPLP0, RPS10, RPS18, RPS24, RPS29, RPS4X, RPS6, RWDD2A, SARDH, SBSPON, SEMA4G, SETD1A, SH3GL2, SIGLEC15, SKP1, SLC26A3, SLC38A12, SLC7A2, SLC7A7, SLC9A3, SMG5, SOD2, SPA17,
SPIDR, SSRP1, ST8SIA4, ST8SIA5, STX18, STX7, STXBP2, TAF4, TBC1D10B, TBC1D2, TBC1D9, TBCA, TBL1X, TCIRG1, TEAD4, THG1L, THYN1, TKT, TMEM144, TMEM156, TMEM183A, TMEM39A, TNNC2, TNNI1, TNRC6B,
TNXB, TPM2, TRAPPC2L, TRIM68, TRMT44, TSGA10, TTC9, TUFM, TUFT1, UFSP2, UGT2B4, UIMC1, UQCRC2, UXT, VAV1, VENTX, WARS2, WIPF1, XCR1, XPNPEP3, YIPF1, ZNF140, ZNF205-AS1, ZSCAN16, ZSCAN2

Down-regulated or lower (300):
ULBP2 BTG3 LINC00472 CYLD TBC1D2B FNBP4 ORC2 ITFG2 GUCY2C TASOR2 NPY6RP PWP1 MVP MYCNOS TAC3 GRM6 TAF4B ERAP1 FHOD1 HTR1D CCNJL PLEKHA8P1 MBNL3 SBF1 SF3B3
ZBTB39 IL11 P4HB MRPS34 LIMA1 PRRC2A GORASP2 SLC6A4 MTNR1B AKIRIN2-AS1 MTHFD1 AGXT MARK4 KRT37 ALK SLC2A9 RGP1 NEU2 KATNB1 RAB38 NFE2L3 SVIL ZNF574 CT55 CORO2B
CUL4B SGK2 CSF2 USP11 PRRC2C ZNF562 GABPB1 H4C2 COL21A1 CLEC4M TBR1 PGS1 PRKRA ATAD2B RUSF1 LOC730227 MAPK13 SF3B2 DUSP14 MASP2 POLR2J CBL SDC1 CHAT COL17A1
LOC339290 PKN2 MCM3AP ANXA11 VIL1 WASF2 HBEGF DOCK5 CA12 AGK KIR2DL1 LY6G6E WDR77 H4C5 STX1A CTC1 ZNF609 ACKR5 TEX261 KRTAP5-9 COL13A1 POLM TCL6 ANKMY2 AKR1A1
LRAT PGLYRP1 DEXI HTR7 CRYGA PIK3CG PHLDA1 CARD10 PDPR CRKL IMPA1 SH2D1A CD3G ZNF391 INPP1 OR12D2 ZNF276 DICER1 SLC39A8 AMPD3 LRRC20 SDF2 PRKAB2 MED9 SLC66A3
FUS GCK ANXA2 BATF CNOT1 ARHGEF1 SHOX PIGT SCRG1 CRCP MLLT10 AURKC PSMD14 CSRP1 SFT2D2 CAPN2 ABCD4 GZMA DENND3 ADAM22 ARAF HFE ATF7 GTPBP3 HEPH
ZNF484 FZD8 PATZ1 PPP2R5E PTTG1IP C3orf36 GPR39 SEC22A IL21R PIM2 PACC1 BEGAIN EIF4G2 CDK6 SH3BGRL3 ST20 CALD1 MECP2 IDS B4GALT6 SOX2 OR7E24 KLHL23 AP4S1 SSUH2
ZNF280B LPCAT3 RORB CD63 SHC3 TMED10 TMEM212 SCAP ZNF3 IRGQ OR2H1 KCNC3 GNAQ SLC15A1 RPGRIP1 E2F6 PIN1P1 ARHGAP1 CDK5R2 RRM2 KLHL21 LSM12 SH3BP1 FRK NDST2
HAUS5 SIPA1L1 SREK1 ABI2 RECQL4 H3C8 GP6 DNASE1L1 HS3ST3B1 PTCD2 SAP30 MYBBP1A HNF1A MANBA TMEFF1 KIF21B LOC728855 TEDC2 LOC100507009 ZNF8 KIR3DX1 SMUG1 RSRC2 EXTL3 CASR
PREP FOXN2 P4HA1 SLC25A17 KRT75 AFF4 LMTK2 TBC1D22B TEDAR PPP6R1 F2R LYZL6 PKIA PSEN2 MYT1L CHD4 PTHLH SPTLC3 B3GNT3 HOXC13 SOAT2 RFPL3 ZNF460 H3-3B HSD17B3
LNPEP LINC00574 GIGYF2 SMAGP DNMT3A NEUROD4 EXT2 CNNM1 GATA3 LAMC3 GTF3C3 ILKAP EPHA1 INPP5B POLDIP2 ASF1A ASAP2 TMCO1 TUBA3C JAK3 ATP8B2 ZMIZ1 NFATC2IP CYP2B6 RASSF1
TAOK3 GOT2 SMAD4 EIF5B CBX2 NCDN GOLM1 TTPAL KCNA4 SLC5A4 P3H1 YIPF3 AP1B1 GDNF ZNF324 NOX1 DCAF1 SLC35F6 TEX13B POPDC3 POM121L9P GABRG3 RUBCN MAMLD1 FGF1

Gene list: CHRM1 knockdown 96h HCC515
